# CPC001 HA1E 24H-l-732,138-10.0

Organism: Homo sapiens
Source: Enrichr library LINCS L1000 Chem Pert
Set type: genes differentially expressed after treatment with a drug or compound
Resource: https://clue.io/

Up-regulated or higher (76):
IFNW1, PCLAF, GBE1, CEP97, UBR7, JPT2, MSX1, ATP6V0A1, HMGA2, CDH3, EIF5, KCNF1, UCP3, FGFR3, DTX2, ATP11B, INTS9, FOXI1, IQGAP1, SERPINA6, PDLIM4, LAMA5, KLHL27, PRKCI, ITFG2,
DKFZP434A062, DHX38, PAIP1, YWHAE, ANGPT2, CPNE6, SIGLEC8, DYRK3, RPS6KB1, PGAM1, CERK, ZNF335, HUS1, GPER1, MAPRE3, IL16, ITGB3, HUNK, B9D1, WASHC3, NCR1, IPPK, IGF1R, CALY, LPAL2,
PTMA, GCLC, LAMC3, PLIN3, OSBPL7, ZWINT, POLR2I, ADGRG1, CAPNS1, NCK1, INO80B, LHCGR, ULK2, HACL2, PRAF2, MLEC, CHAC1, PPP1R7, ATP1B1, ARID1A, ALG12, ITCH, PLA2G2E, SPICE1, CRB1,
YME1L1

Down-regulated or lower (65):
- BLZF1 (basic leucine zipper nuclear factor 1)
- CCDC33 (coiled-coil domain containing 33)
- IGL (immunoglobulin lambda locus)
- CIB2 (calcium and integrin binding family member 2)
- HHEX (hematopoietically expressed homeobox)
- DNAL4 (dynein axonemal light chain 4)
- AP1M2 (adaptor related protein complex 1 subunit mu 2)
- PSMC6 (proteasome 26S subunit, ATPase 6)
- SIRT5 (sirtuin 5)
- DSCR4 (Down syndrome critical region 4)
- BBIP1 (BBSome interacting protein 1)
- ATP9B (ATPase phospholipid transporting 9B)
- PTK2B (protein tyrosine kinase 2 beta)
- TFDP1 (transcription factor Dp-1)
- BRCA2 (BRCA2 DNA repair associated)
- ASGR2 (asialoglycoprotein receptor 2)
- IGFBP2 (insulin like growth factor binding protein 2)
- COL8A1 (collagen type VIII alpha 1 chain)
- PRB1 (proline rich protein BstNI subfamily 1)
- ADSS2 (adenylosuccinate synthase 2)
- ARFIP2 (ARF interacting protein 2)
- CXXC1 (CXXC finger protein 1)
- ABHD2 (abhydrolase domain containing 2, acylglycerol lipase)
- CDC42 (cell division cycle 42)
- H3C11 (H3 clustered histone 11)
- REX1BD (required for excision 1-B domain containing)
- ATP2C1 (ATPase secretory pathway Ca2+ transporting 1)
- ADAM18 (ADAM metallopeptidase domain 18)
- APC2 (APC regulator of Wnt signaling pathway 2)
- APOC4 (apolipoprotein C4)
- RGS5 (regulator of G protein signaling 5)
- DLEC1 (DLEC1 cilia and flagella associated protein)
- DCP1A (decapping mRNA 1A)
- PVRIG (PVR related immunoglobulin domain containing)
- FZD1 (frizzled class receptor 1)
- ALOX5AP (arachidonate 5-lipoxygenase activating protein)
- CLDN7 (claudin 7)
- LSM14A (LSM14A mRNA processing body assembly factor)
- ARHGAP33 (Rho GTPase activating protein 33)
- CYSLTR2 (cysteinyl leukotriene receptor 2)
- CEP135 (centrosomal protein 135)
- DHRS2 (dehydrogenase/reductase 2)
- CTDP1 (CTD phosphatase 1)
- GORASP2 (golgi reassembly stacking protein 2)
- HLF (HLF transcription factor, PAR bZIP family member)
- CASQ1 (calsequestrin 1)
- PDIA6 (protein disulfide isomerase family A member 6)
- DPYD (dihydropyrimidine dehydrogenase)
- ASPH (aspartate beta-hydroxylase)
- NOP14-AS1 (NOP14 antisense RNA 1)
- CDH6 (cadherin 6)
- IGFBP1 (insulin like growth factor binding protein 1)
- WDR26 (WD repeat domain 26)
- KLK13 (kallikrein related peptidase 13)
- B4GALT7 (beta-1,4-galactosyltransferase 7)
- EYA2 (EYA transcriptional coactivator and phosphatase 2)
- ACOX1 (acyl-CoA oxidase 1)
- CDT1 (chromatin licensing and DNA replication factor 1)
- LHX2 (LIM homeobox 2)
- BASP1 (brain abundant membrane attached signal protein 1)
- EDA2R (ectodysplasin A2 receptor)
- DFFB (DNA fragmentation factor subunit beta)
- GULP1 (GULP PTB domain containing engulfment adaptor 1)
- TCFL5 (transcription factor like 5)
- EGFR (epidermal growth factor receptor)
